Organism: Homo sapiens
Source: Enrichr library LINCS L1000 Chem Pert
Set type: genes differentially expressed after treatment with a drug or compound
Resource: https://clue.io/

Up-regulated or higher (103):
- AMDHD2 (amidohydrolase domain containing 2)
- DMWD (DM1 locus, WD repeat containing)
- NABP1 (nucleic acid binding protein 1)
- ARHGAP35 (Rho GTPase activating protein 35)
- C11orf71 (chromosome 11 open reading frame 71)
- NPTN (neuroplastin)
- P2RY2 (purinergic receptor P2Y2)
- ITCH (itchy E3 ubiquitin protein ligase)
- PGRMC1 (progesterone receptor membrane component 1)
- UTP14A (UTP14A small subunit processome component)
- PPP2R5B (protein phosphatase 2 regulatory subunit B'beta)
- EN1 (engrailed homeobox 1)
- NPTX1 (neuronal pentraxin 1)
- CDKN2A (cyclin dependent kinase inhibitor 2A)
- NR0B2 (nuclear receptor subfamily 0 group B member 2)
- NRP1 (neuropilin 1)
- PLCE1 (phospholipase C epsilon 1)
- TGFB2 (transforming growth factor beta 2)
- NR0B1 (nuclear receptor subfamily 0 group B member 1)
- BAP1 (BRCA1 associated deubiquitinase 1)
- CASP5 (caspase 5)
- CACNG4 (calcium voltage-gated channel auxiliary subunit gamma 4)
- JPT2 (Jupiter microtubule associated homolog 2)
- NOTCH2 (notch receptor 2)
- IFNW1 (interferon omega 1)
- IL13RA1 (interleukin 13 receptor subunit alpha 1)
- ECH1 (enoyl-CoA hydratase 1)
- RUNX3 (RUNX family transcription factor 3)
- PPFIBP2 (PPFIB scaffold protein 2)
- ATP11A (ATPase phospholipid transporting 11A)
- GPR107 (G protein-coupled receptor 107)
- ARID5B (AT-rich interaction domain 5B)
- RAMP2 (receptor activity modifying protein 2)
- CYP51A1 (cytochrome P450 family 51 subfamily A member 1)
- NEU2 (neuraminidase 2)
- LPCAT4 (lysophosphatidylcholine acyltransferase 4)
- HNF4G (hepatocyte nuclear factor 4 gamma)
- RGS10 (regulator of G protein signaling 10)
- XK (X-linked Kx blood group antigen, Kell and VPS13A binding protein)
- CCL25 (C-C motif chemokine ligand 25)
- OTUB1 (OTU deubiquitinase, ubiquitin aldehyde binding 1)
- APBB1 (amyloid beta precursor protein binding family B member 1)
- KRT31 (keratin 31)
- FDFT1 (farnesyl-diphosphate farnesyltransferase 1)
- AKR1B1 (aldo-keto reductase family 1 member B)
- AASS (aminoadipate-semialdehyde synthase)
- HINT1 (histidine triad nucleotide binding protein 1)
- AURKA (aurora kinase A)
- FRY (FRY microtubule binding protein)
- POLE2 (DNA polymerase epsilon 2, accessory subunit)
- ARIH1 (ariadne RBR E3 ubiquitin protein ligase 1)
- NARS2 (asparaginyl-tRNA synthetase 2, mitochondrial)
- RNF19B (ring finger protein 19B)
- MYOZ2 (myozenin 2)
- CTSS (cathepsin S)
- BCLAF1 (BCL2 associated transcription factor 1)
- DTNA (dystrobrevin alpha)
- PTPN22 (protein tyrosine phosphatase non-receptor type 22)
- RPAIN (RPA interacting protein)
- ALDH7A1 (aldehyde dehydrogenase 7 family member A1)
- ATP2B3 (ATPase plasma membrane Ca2+ transporting 3)
- IER3IP1 (immediate early response 3 interacting protein 1)
- LMO4 (LIM domain only 4)
- DLX2 (distal-less homeobox 2)
- CCR1 (C-C motif chemokine receptor 1)
- PRCP (prolylcarboxypeptidase)
- HAVCR1 (hepatitis A virus cellular receptor 1)
- ITGA5 (integrin subunit alpha 5)
- CYP4A11 (cytochrome P450 family 4 subfamily A member 11)
- ITGA2B (integrin subunit alpha 2b)
- JUN (Jun proto-oncogene, AP-1 transcription factor subunit)
- TMEM106C (transmembrane protein 106C)
- PATJ (PATJ crumbs cell polarity complex component)
- KCNK1 (potassium two pore domain channel subfamily K member 1)
- GLP2R (glucagon like peptide 2 receptor)
- UBQLN2 (ubiquilin 2)
- CD44 (CD44 molecule (IN blood group))
- CAPN10 (calpain 10)
- PWP1 (PWP1 homolog, endonuclein)
- RAC2 (Rac family small GTPase 2)
- DOCK6 (dedicator of cytokinesis 6)
- ANXA4 (annexin A4)
- TCP10L3 (t-complex 10 like 3 (pseudogene))
- CCDC59 (coiled-coil domain containing 59)
- C1orf54 (chromosome 1 open reading frame 54)
- TLCD3A (TLC domain containing 3A)
- NOS2 (nitric oxide synthase 2)
- CHD7 (chromodomain helicase DNA binding protein 7)
- HOXA1 (homeobox A1)
- ACAA2 (acetyl-CoA acyltransferase 2)
- HNRNPAB (heterogeneous nuclear ribonucleoprotein A/B)
- TAF1D (TATA-box binding protein associated factor, RNA polymerase I subunit D)
- ANGPTL2 (angiopoietin like 2)
- PRKAG2 (protein kinase AMP-activated non-catalytic subunit gamma 2)
- CHD8 (chromodomain helicase DNA binding protein 8)
- ARHGAP33 (Rho GTPase activating protein 33)
- APOO (apolipoprotein O)
- MATR3 (matrin 3)
- GM2A (ganglioside GM2 activator)
- GZMA (granzyme A)
- CTBP1 (C-terminal binding protein 1)
- ZNF512B (zinc finger protein 512B)
- SUB1 (SUB1 regulator of transcription)

Down-regulated or lower (78):
ALX4, ASB1, CPOX, CCL5, LPGAT1, DKK3, RUVBL1, DOCK6, NPRL2, TAT, PRR5, DALRD3, P3H2, ABCG1, DDIT4, INPP1, CAPZB, TMEM258, HBB, GNB1, EHD1, BNC2, RECK, HSPH1, IL6,
CLCA2, CASP3, BNIP3L, CENPC, ATP8B4, DAXX, BHLHE40, BMP7, CDV3, GJA8, SIRAL2, GYS1, ATXN7L1, AMACR, CANT1, ASAP3, NPEPL1, FOXG1, CALM1, NUS1P3, EGFR, STAT5B, LYRM1, CDX4, SNHG20,
CRYBB1, PCM1, CCDC144A, B3GALT1, ARHGAP33, CDC45, ABHD6, BCAT2, CEACAM5, CRYGC, MELK, CLEC2B, DICER1, MAPKAPK2, DMAC2L, HFE, AKR1C1, EML3, ATP6V1C1, APPBP2, ADH5, PLS1, BOP1, ATP5MG, DYNC2LI1,
ABCA2, TP53BP1, CLOCK

Gene set: CPC018 A375 6H-ouabain-10.0
